K562 CRIZOTINIB 1ΜM 24H
Homo sapiens, Enrichr library Sciplex Drug Perturbation Signatures 2025

Set type: genes differentially expressed after treatment with a drug or compound
Resource: https://jaspar.elixir.no/

Up-regulated or higher (497):
ABCB10, ABHD18, ABHD2, ABHD5, ABL1, ABO, ACLY, ACTR3C, ACYP2, ADAMTS6, ADD2, AFF1, AGO3, AGPAT3, AHCYL2, AKAP8L, ALAS2, AMMECR1, ANKRD17, ANKS1A, ANO10, ANXA11, ANXA4, AP1S2, APBA2,
APRT, ARFGEF1, ARHGAP15, ARHGAP28, ARID1B, ARID3A, ARL5A, ASAH1, ASAP1, ASCC1, ATAD2, ATAD2B, ATAD5, ATF7IP2, ATG10, ATP11A, ATP5F1E, ATP9B, ATXN7L1, BAZ1A, BCAP29, BCAS3, BIRC6, BLVRB, BMPR1A,
BPTF, BRCA1, BRIP1, BSG, BTBD9, BTRC, CA8, CADM2, CAMKMT, CCDC18, CCND3, CD46, CDC42BPA, CDC73, CDYL, CHAF1A, CHD1L, CHD9, CHPT1, CHST11, CIP2A, CLASP1, CLASP2, CLCN7, CMBL,
CNNM2, CNOT10, CNOT2, CNST, CORO2A, CPEB3, CPQ, CR1L, CREB1, CREB3L2, CREBBP, CREG1, CRPPA, CSNK1A1, CTDSPL, CTSD, CUX1, CWC27, CYB5R3, CYBRD1, CYTH3, DAAM1, DBF4, DCAF10, DCAF6,
DCAKD, DCBLD2, DCUN1D4, DDHD2, DDI2, DDX17, DDX6, DENND4A, DGCR2, DGLUCY, DHRS3, DHTKD1, DMD, DMXL1, DNAJC6, DNAJC9, DYRK1A, EDARADD, EEF2K, EIF3A, ELF2, ELL2, ELOVL6, ELP4, EMC3,
EMP2, ENOSF1, EPB41, EPC1, EPRS1, ERC2, ERMAP, ESCO1, ESPN, EXO1, EXOC4, EXOC6B, FADS2, FAF1, FAF2, FAM117A, FAM184A, FAM20B, FAM222B, FANCA, FANCI, FANCL, FARS2, FAXDC2, FBXO11,
FBXO17, FBXO9, FCHSD2, FER, FGD6, FHIT, FLOT2, FOXK1, FOXO3, GAB3, GALM, GALNT10, GALNT5, GDNF, GK5, GLB1, GLYAT, GRB10, GSE1, GTF2F2, GULP1, GYPE, HADHA, HBA2, HBE1,
HBG1, HBG2, HBZ, HDAC1, HDGF, HECTD1, HECTD4, HEMGN, HERC1, HERC2, HFM1, HIBADH, HIP1, HIRA, HMBS, HMGA1, HNRNPA1, HNRNPA2B1, HNRNPH1, HNRNPL, HS2ST1, ICA1, ICE2, IGSF1, IKZF1,
IL12RB2, INPP5B, IPO11, IQGAP2, ITFG1, ITGA2B, JMJD1C, KAT2B, KCNH2, KCNMB3, KCNT2, KDM4C, KDM6A, KEL, KIAA0232, KIAA0586, KIAA1328, KIF20B, KIF2C, KLF1, KLHL20, KLHL22, KLHL23, KPNA6, L2HGDH,
LCORL, LGR4, LIN9, LRBA, LRRC7, LTBP1, LYST, MACO1, MAD1L1, MANBA, MAP2K5, MAP3K20, MAP3K5, MAPK1, MAPK14, MARCHF7, MARK3, MBD5, MBOAT2, MBTD1, MCM7, MEF2C, METTL15, MFSD11, MFSD2B,
MICALL2, MICU1, MKRN1, MOB1B, MPC2, MSH2, MTG2, MTHFR, MTO1, MUSK, MYO16, MZF1, NAPEPLD, NBAS, NCAPG2, NCOA1, NCOA3, NEBL, NEK7, NFATC2, NFIA, NPRL3, NRF1, NSMAF, NSMCE2,
NUCB2, NUF2, NUFIP2, NUP210, OBSCN, ODR4, PAAF1, PARD3B, PARPBP, PCBD2, PCDH9, PCDHB16, PCNT, PDS5A, PDSS2, PDZD8, PEAK1, PHF20L1, PHIP, PHLPP1, PIGU, PIK3CB, PKLR, PKN2, PLA2G12A,
PLCD1, PLEKHA5, PLIN4, PMEPA1, POGZ, POLK, PPP1R12A, PPP1R21, PPP1R9B, PPP2R5C, PRELID2, PRIM2, PRKACB, PRKAR2B, PRKD2, PRKN, PRTFDC1, PTH2R, PTMA, PTPN12, PTPN4, R3HDM2, RAB10, RAB2A, RAB3GAP2,
RAB40C, RAB8B, RABGAP1L, RAD51B, RBL1, RBM23, RC3H1, REEP6, RELN, RERE, REV3L, RHCE, RHD, RMDN3, RNF13, RNF138, RNF215, RNGTT, RO60, ROBO2, ROCK2, RORA, RPL10A, RPL13A, RPL15,
RPL4, RPRD2, RPS11, RPS2, RPS3, RPS6KC1, RSF1, RSRP1, SATB2, SCYL2, SDCCAG8, SEPTIN6, SESN1, SFXN5, SH3BGRL2, SIN3A, SIPA1L3, SKAP2, SLC10A7, SLC22A4, SLC25A13, SLC25A15, SLC25A21, SLC25A37, SLC25A42,
SLC38A9, SLC39A8, SLC44A5, SMAD3, SMC6, SMG7, SMYD4, SNAP29, SNW1, SNX9, SPAST, SPATC1L, SPECC1, SPPL3, SPTA1, SREBF2, SRP72, SRPK2, SRSF4, SSBP3, ST3GAL2, ST8SIA6, STIM1, STK24, STRBP,
STRIP2, STX8, SUCLG2, SUZ12, SYNGAP1, SYNJ2, TANC2, TANGO2, TATDN3, TBC1D5, TBL1X, TENM1, TEX2, TFB1M, TFR2, TFRC, THEM4, THOC1, TIMELESS, TMCC1, TMCO1, TMED9, TMEM131L, TMEM135, TMEM14C,
TMEM164, TMEM165, TMEM245, TMEM267, TMOD1, TNRC6A, TNRC6B, TOP2B, TOP6BL, TOR1AIP1, TP53BP2, TPT1, TPX2, TRA2A, TRAPPC9, TRIM33, TRIOBP, TSPAN5, TTC13, TUBB6, TUG1, TXK, TXNIP, TYK2, TYW1B,
UBAP1, UBE4B, UBR1, UBR2, UBR3, UBTF, UGCG, UGGT1, UPF2, URGCP, USP15, USP24, USP49, USP54, USP9X, VPS13B, VPS13D, VTA1, VWDE, WAC, WAPL, WASL, WDR45, WEE1, WIPI2,
WNK1, WWOX, WWP2, XRN1, YLPM1, YY1, ZC3H6, ZC3HAV1, ZCCHC7, ZCCHC8, ZDHHC14, ZEB2, ZFPM2, ZGRF1, ZMYM2, ZNF282, ZNF431, ZNF609, ZNF638, ZNF652, ZRANB3, ZZZ3

Down-regulated or lower (499):
AAK1 ABCC4 ACACA ACSL4 ACSS2 ACTN4 ADAMTS14 ADD3 ADGRB3 ADGRE5 ADGRV1 ADPGK AFF4 AFG2A AIG1 AK1 AKAP11 ALDH1A2 ALG13 AMBRA1 ANAPC5 ANGPT1 ANK3 ANKRD28 ANTXR2
AOPEP AP3B1 ARHGAP11B ARHGAP21 ARHGEF12 ARHGEF6 ARID1A ARID2 ARIH1 ARL15 ARL8B ASF1B ASPH ASPM ATG2B ATG7 ATP2A2 ATP2A3 AZIN1 BAZ2A BCL2L1 BCR BICD1 BLTP2 BMP2K
BOD1L1 BRD2 CAB39 CALB1 CALR CALU CAPN2 CARD11 CARM1 CASP8AP2 CASS4 CBFB CBX1 CCDC66 CCNY CD2AP CDCP1 CDK12 CEBPZ CELF2 CENPB CENPP CEP170 CEP85L CERS6
CFAP161 CFH CHD4 CHKA CMSS1 CNKSR3 CNOT4 COP1 CPEB4 CPED1 CREB5 CRY1 CTDSPL2 CTNNA1 CTSC CUL1 CUL3 DAPK1 DCAF1 DCAF16 DCAF7 DCP1A DCTN2 DDX10 DDX56
DENND5A DHX15 DIAPH1 DLG1 DNAJA3 DNM2 DOCK11 DOT1L DSPP DYNC1LI2 E2F3 EIF2A EIF2AK4 EIF4B EIF4G1 EIF4G3 ELAPOR2 ELOF1 ELOVL5 ELP3 EML4 ENO1 ERBIN ERC1 ERI1
ESRRB ESYT1 EXOC6 EXPH5 EXT1 EZR FAM13A FAM171A1 FBXL13 FBXW11 FBXW7 FDFT1 FGF13 FLNA FNBP1 FNBP4 FNDC3B FNIP2 FOXK2 FRRS1 GAB2 GANAB GAPDH GATAD2A GBE1
GCC2 GCLM GDI2 GFOD1 GFPT1 GLO1 GNB1 GNPDA1 GOLPH3 GPATCH4 GTF2E2 GTF2H3 GTF2IRD1 HADHB HP1BP3 HSP90AA1 HSP90AB1 HSP90B1 HSPA5 HSPA8 HSPA9 HSPD1 HYCC1 HYOU1 IARS1
IARS2 IDE IGF1 IGF2BP3 ILRUN IMMP2L IPO7 IQGAP1 ITCH ITGA5 ITGB1BP1 JAK1 KCNQ5 KDM1B KDM2A KDM4B KDM5A KDM5B KHSRP KIAA0319L KIAA1958 KIF13A KIF2A KIFC3 KLHDC10
KMT2C KRI1 KRT8 KTN1 LAPTM4B LDHA LDLR LEPROT LIMS1 LIN28B LMAN1 LMNB1 LOC112694756 LONP1 LRIF1 LRP8 LRRC61 LRRC8B LUC7L LYN MACF1 MACROD1 MAML2 MAP4 MAPK1IP1L
MBNL1 MCAM MCL1 MCU MDM4 MDN1 MED13 MED13L MEIS2 MGAT5 MIA3 MIB1 MKI67 MOB3B MRPS27 MRPS31 MRTFA MRTO4 MTHFD1L MYB MYDGF NAA15 NAA25 NAP1L1 NCAM2
NCKAP1 NCOR1 NCOR2 NCR3LG1 NDC1 NDUFAF2 NEMP1 NIBAN1 NIPBL NLK NLN NMT1 NMU NOP58 NPAT NPHP4 NPLOC4 NPM1 NQO2 NR2F2 NR3C1 NRDC NRIP1 NT5C2 NUCB1
NUCKS1 NUP107 NUP58 OLA1 OSBPL3 P2RX1 P4HA1 P4HB PA2G4 PACS1 PAICS PBK PBRM1 PDCD11 PDE4DIP PDIA3 PGK1 PHC2 PHF20 PHF21A PIAS1 PKM PLCL1 POLR1A POTEF
POU2F1 PPA1 PPA2 PPARGC1B PPM1F PPP2CB PPP2R2A PPP2R5E PRKCA PRKCB PRKCSH PRKRIP1 PROC PRPF40A PRRC2C PSMD4 PSMD8 PSME4 PTMS PTPN7 PUM3 PUS7 QKI R3HDM1 RAB11FIP1
RAB33B RABEPK RABL6 RAD21 RALGDS RANBP9 RAPGEF1 RASSF3 RBBP4 RBFOX2 RBM15 RBM39 RBMX RCC1 RCOR1 RHBDD2 RHOH RLF RNF111 RNF213 RNF217 RNPS1 RPF2 RPL23A RPL27A
RPL28 RPL34 RPL35 RPLP0 RPLP2 RPS25 RPTOR RSL24D1 RSRC1 RTN4 RYR1 S100PBP SACK1A SAMSN1 SBNO1 SCARB1 SCFD2 SCG3 SCN9A SDHB SEC24D SEC31A SEMA3A SEMA4B SENP7
SEPTIN11 SERPINA2 SET SETD5 SETDB1 SF3B3 SH2B3 SLC16A1 SLC19A1 SLC1A5 SLC20A2 SLC25A2 SLC2A3 SLC37A3 SLC38A1 SLC39A11 SLC3A2 SLC6A6 SLC7A11 SMAP2 SMARCA4 SMARCC1 SMC1A SMCHD1 SMYD3
SND1 SNX25 SON SORCS1 SORT1 SOS1 SPRED2 SPTBN1 SQLE SQSTM1 SRPK1 SRRM1 SSB SSBP2 SSRP1 STK40 STON2 STRN3 STXBP5 SUPT6H SUSD1 TAC4 TAF1 TAF4B TAOK1
TAOK3 TASOR2 TBC1D22A TBC1D23 TBL1XR1 TCAIM TCF25 TCF7L2 TFCP2 TGFB1 TIMP1 TJP1 TMEM209 TMEM50B TMEM59 TMEM87B TNFRSF10B TNKS TNPO2 TNRC18 TOR1AIP2 TOX4 TPI1 TPM3 TPP2
TPR TRAP1 TRIR TSC22D2 TTC17 TTC7B TUBB TXNRD1 UBAC1 UBE2H UBE2J2 UBE2K UBE2L3 UBE3D UBE4A UBR4 URI1 USP32 USP53 USP6NL UTP20 VAPB VASP VCL VEZT
VIM VPS13A VPS72 WDR44 WNT5B WWP1 XPO5 XPO6 XPR1 XRCC5 YEATS2 YES1 YIPF6 YTHDC1 YTHDF2 YWHAQ ZFAND3 ZFYVE28 ZNF124 ZNF217 ZNF644 ZNF74 ZNRF3 ZYX
